Winged Helix Rfx6 Beta GSE59622 1
Mus musculus, Enrichr library RNAseq Automatic GEO Signatures Mouse

Study: GSE59622
Set type: genes differentially expressed between conditions of a GEO RNA-seq study

Up-regulated or higher (250):
Ccn5, Prkg2, Ngfr, Tns1, Man1a, Clic6, Uqcr10, Rtkn2, Slc6a9, Bag2, Ambp, Gucy2c, Cs, Grp, Myh9, Tcf24, GM20388, Pde3a, Mmp28, Orai2, Vgf, Gucy1b1, Synpo2, Samd4, Plcb4,
Haspin, Gtse1, Rps6ka1, Nfib, Gm28437, H3c7, Ugt1a9, Arrb1, Sel1l3, Mansc1, Gm10288, Tchh, Lipk, Flna, Tmem43, Slc3a2, Col12a1, Rsad2, Gbe1, Cyp2j6, Cyp2s1, Kif26a, Fam171a2, Ndufs6, Gabrp,
Sel1l, Tgfb1i1, Bhlha15, Slc26a7, Emc3, Fxyd3, Tspan9, Arhgef10l, Sucnr1, Kifc1, Reep5, Zfp456, Tmem9, Tmem255b, Rasgrf2, Dclk1, Akap3, Jph2, Cspg4, Mki67, Hsd17b12, Il6st, Rps7, Shank2, Pals2,
Pcyox1, Gltp, Ttyh1, Notch3, Tmem179, Plcd3, Esr1, Ebp, 3425401B19Rik, Golph3, App, Tmem97, Clptm1l, Lbh, Slc31a1, Gsn, Gdpd5, Wdfy1, Rftn2, Phb1, Edem1, 1700064H15Rik, Epas1, Ltbr, Creld2,
Gpx1, Adm2, Vwf, Lmo1, C1galt1c1, Qpct, Atp1b3, Gm12751, Actn1, Acacb, H2-Ab1, Cd82, Haus4, Spon2, Tcn2, Rassf2, Necab2, Gm2a, Aoc3, Adamtsl1, Taldo1, Stmn2, Plec, Lratd2, Fgfr1,
Ugt1a6a, Zfp365, Myo1e, Myo1c, Itga8, Sncg, Gstp1, Chrdl1, Sdc2, Ly6e, Map3k20, Rasl10b, Ubl4a, Cyb561, Nab1, Serpina7, Copz2, Slc66a2, Bgn, Gm15542, Lamc3, Zfpm1, Lgi2, Slc38a3, Pamr1, Eng,
Lxn, Hspg2, Psat1, Tmem160, H3c1, Mmgt1, Atp5po, Islr2, Qsox1, Pik3cg, Tor4a, Spcs1, Tspan6, Cplx1, Pls3, Krt18, Cthrc1, Pcp4l1, H4c4, Wnt9a, Hint1, Abcf2, Synpo, Lmcd1, H1f4,
Gm10053, Fkbp11, Atg9b, Hspb7, Smoc1, Gnb4, Atp1a3, Ccng1, Myh11, Snx33, Rasd2, Ppib, Stum, Myrip, Dkk3, Cadm3, Rec8, Ssr3, Irag1, P2rx1, Man2b1, Pon3, Olfml2a, Vnn1, Apof,
Slc25a33, Lama5, Htr3a, Cytl1, Dtx4, Mamdc2, Wfdc1, Cnp, Chst2, H4c6, Ppp1r14c, Slc25a5, Myadm, Pygb, Rpl29, Fgf1, Acta2, Akap12, Kirrel1, Nbl1, Cldn8, Dnajc22, Cnpy2, Rps27l, Tnfaip8,
Rnf128, Slc39a11, Susd2, Slc41a1, Galnt4, Palld, Sephs2, Rap2a, Tnfrsf1a, Pde8b, Cmpk2, Mcm2, Cartpt, Ifrd2, Lyrm7, Ror1, Gc, Gzmk, Syngr2, Sh3bgrl, Slc7a3, Iah1, Ptprs, Alb

Down-regulated or lower (250):
Brd8, Gm42718, Gvin-ps3, Mcmdc2, Zfp488, Snrnp70, Sepsecs, Mettl17, Gm45038, Jhy, Mesp1, Pcsk4, Akap8l, Prkn, Gm38393, Tchp, Abhd15, Cfap96, Gm42857, Pan2, Aopep, 2310022A10Rik, Hmgn3, Zfp92, Tbce,
Defa34, Gm13311, Fam135b, Ang4, Gm17132, Muc4, Gm1043, Trim39, Mcoln1, Mep1b, Ppox, Fam229b, Or51ab3, Amn1, Fxyd6, Sms, Zgpat, Ints6l, Nktr, Gm21244, Sntg1, Gm12879, Ffar1, Shfl, Gm17709,
Zfp420, Clca4b, Vmn1r58, Rcan2, Ddx5, Odad2, Relt, Cerkl, Rtl1, Fabp2, Ankrd24, Barhl1, Tcp11, Col11a2, Msh5, Dpp4, Mtcp1, Spaca6, Baiap3, Gm17131, Apoa4, Gipr, Zfp783, Dnajc24, Gm42669,
Defa17, Vldlr, GM21962, Col6a6, Tmem72, Dcdc2a, Fabp1, Ttll3, Syne1, Otc, Ttc14, Dcaf5, Sec61a2, Mettl25b, Phf20l1, Gm10293, Guf1, Glb1l2, Slc2a4rg-ps, Cpa6, Ccser1, Gm37515, Pign, Zranb2, Pkib,
AC182748.3, Gm13689, Fuz, Btnl6, Crebzf, Ppp4r1l-ps, Cblc, Eno3, Mterf3, Defa23, Zmym6, Gm12258, Galnt14, TAZ, Hexd, Rsrp1, Rtel1, Grk1, Kdm5d, Gm17836, Cdhr18, Ccnt2, Slc13a1, Ccdc62, Coq8b,
Grk3, Steap2, Clk1, Tmem243, Gm44578, A930011G23Rik, Wdr49, Zfp174, Ociad2, Clca3b, Mysm1, Adgrv1, Luc7l3, Defa27, AY761184, Cacna1e, Gm11960, Caps2, Mapk8ip3, Ccp110, Scai, Ankrd16, Kifc2, H2-T3, Dtx3,
Dmtf1, Zfr2, Prps1, Adgb, Gvin5, Gm38356, Scn8a, Srsf7, Rpl30-ps9, Gm14735, Dynlt1c, Pwwp3a, Mrgprc2-ps, Lypd8, Adamts6, Tmem181b-ps, Rnpc3, Psg16, Maip1, Myo7b, AC152063.15, Sclt1, Abcc5, Mocs2, Rad9b,
Cdh7, Ift25, Dhx33, Gm13722, Gramd1a, BC005561, 9930111J21Rik2, Defa29, Rgs11, Rsrc2, Th, Rbp2, Brca2, Zfc3h1, Cryl1, Ccnl2, Plcxd3, Mptx2, Sfswap, Cspp1, Cep70, Slc12a7, Defa30, Cc2d2b, Gapdhrt,
Flad1, Dennd6b, Gm45105, Hdhd5, Upf3b, Srsf5, Pnisr, AC132444.6, GM21750, Fam193b, Gstz1, Atg16l2, Arglu1, Lrrc36, Aasdh, GM21897, Usp35, Srek1, Appl2, Cfap69, Trpc1, Doc2g, Hsph1, Ermard, Itga4,
Gm44715, Tmcc1, Tia1, Gm43540, Paxbp1, Gm14391, Cps1, Mlxipl, Cdx2, Ces2c, Rfx6, Gm1123, Defa24, Jakmip1, 5530401A14Rik, Relch, Marchf7, Pax6, Syne2, Gm43960, Prpf39, Luc7l, Rbm5, Hnrnpr, Gm42785
